Gene list: CPC020 A375 6H-BRD-K71199328-10.0
Species: Homo sapiens
Database: Enrichr library LINCS L1000 Chem Pert
Set type: genes differentially expressed after treatment with a drug or compound
Resource: https://clue.io/

Up-regulated or higher (79):
- GYPA (glycophorin A (MNS blood group))
- EIF4A1 (eukaryotic translation initiation factor 4A1)
- UBE2C (ubiquitin conjugating enzyme E2 C)
- AURKA (aurora kinase A)
- CCDC22 (CCC complex scaffolding subunit CCDC22)
- SYK (spleen associated tyrosine kinase)
- CACNG5 (calcium voltage-gated channel auxiliary subunit gamma 5)
- SLC29A1 (solute carrier family 29 member 1 (Augustine blood group))
- CACNB2 (calcium voltage-gated channel auxiliary subunit beta 2)
- CCDC59 (coiled-coil domain containing 59)
- ATXN10 (ataxin 10)
- ANXA11 (annexin A11)
- PRCP (prolylcarboxypeptidase)
- DPYSL3 (dihydropyrimidinase like 3)
- ARID5B (AT-rich interaction domain 5B)
- EMC7 (ER membrane protein complex subunit 7)
- RRAGA (Ras related GTP binding A)
- COPZ2 (coat protein complex I subunit zeta 2)
- CCND2 (cyclin D2)
- PHKB (phosphorylase kinase regulatory subunit beta)
- EIF1AX (eukaryotic translation initiation factor 1A X-linked)
- CAP2 (cyclase associated actin cytoskeleton regulatory protein 2)
- HNF4G (hepatocyte nuclear factor 4 gamma)
- CLDN7 (claudin 7)
- HEMK1 (HemK methyltransferase 1, mitochondrial release factors N(5)-glutamine)
- EZH2 (enhancer of zeste 2 polycomb repressive complex 2 subunit)
- KIF5C (kinesin family member 5C)
- CACNG4 (calcium voltage-gated channel auxiliary subunit gamma 4)
- SORBS3 (sorbin and SH3 domain containing 3)
- FBXO9 (F-box protein 9)
- HLF (HLF transcription factor, PAR bZIP family member)
- ELAC2 (elaC ribonuclease Z 2)
- HTR5A (5-hydroxytryptamine receptor 5A)
- ABCF2 (ATP binding cassette subfamily F member 2)
- ADH5 (alcohol dehydrogenase 5 (class III), chi polypeptide)
- ARHGAP35 (Rho GTPase activating protein 35)
- ARHGEF3 (Rho guanine nucleotide exchange factor 3)
- ARHGAP33 (Rho GTPase activating protein 33)
- AGK (acylglycerol kinase)
- JPT2 (Jupiter microtubule associated homolog 2)
- CYSLTR2 (cysteinyl leukotriene receptor 2)
- ATP1A1 (ATPase Na+/K+ transporting subunit alpha 1)
- DAP (death associated protein)
- ZNHIT2 (zinc finger HIT-type containing 2)
- BTF3P11 (basic transcription factor 3 pseudogene 11)
- CCHCR1 (coiled-coil alpha-helical rod protein 1)
- EIF4E (eukaryotic translation initiation factor 4E)
- CERS4 (ceramide synthase 4)
- ATP2B1 (ATPase plasma membrane Ca2+ transporting 1)
- SMNDC1 (survival motor neuron domain containing 1)
- PSIP1 (PC4 and SRSF1 interacting protein 1)
- ATP2C1 (ATPase secretory pathway Ca2+ transporting 1)
- LAP3 (leucine aminopeptidase 3)
- ASRGL1 (asparaginase and isoaspartyl peptidase 1)
- P4HA2 (prolyl 4-hydroxylase subunit alpha 2)
- DHRS7 (dehydrogenase/reductase 7)
- CDKN2D (cyclin dependent kinase inhibitor 2D)
- APBA1 (amyloid beta precursor protein binding family A member 1)
- GLP2R (glucagon like peptide 2 receptor)
- HOMER2 (homer scaffold protein 2)
- TMCO1 (transmembrane and coiled-coil domains 1)
- CCL25 (C-C motif chemokine ligand 25)
- ELAVL1 (ELAV like RNA binding protein 1)
- CCR9 (C-C motif chemokine receptor 9)
- AKT1 (AKT serine/threonine kinase 1)
- NOSIP (nitric oxide synthase interacting protein)
- MNAT1 (MNAT1 component of CDK activating kinase)
- ALDH7A1 (aldehyde dehydrogenase 7 family member A1)
- C11orf71 (chromosome 11 open reading frame 71)
- BAP1 (BRCA1 associated deubiquitinase 1)
- EN1 (engrailed homeobox 1)
- ADCY2 (adenylate cyclase 2)
- HSD17B11 (hydroxysteroid 17-beta dehydrogenase 11)
- APOE (apolipoprotein E)
- UTP14A (UTP14A small subunit processome component)
- TCERG1 (transcription elongation regulator 1)
- COPS8 (COP9 signalosome subunit 8)
- CBLL1 (Cbl proto-oncogene like 1)
- SPEN (spen family transcriptional repressor)

Down-regulated or lower (19):
ADARB1, ADD3, BABAM2, BCLAF1, CD163, CENPC, CLEC7A, CLOCK, DICER1, EHBP1, EIF5A, EML3, HSPH1, IGHM, PHGDH, SUGCT, TUBB6, ZNF586, ZSCAN2
